EARS2
Homo sapiens, CM4AI KOLF21J CRISPRi Gene Perturbation Atlas, Harmonizome

Up-regulated genes (192):
GJE1, GMFB, AMDHD1, ODAPH, AVPR1A, FRMPD4, GAPDHS, TMCO2, PODN, SLC6A1, TLR6, SKA3, MUC13, KCNK15, MC5R, NHERF4, MFSD2B, EBF1, LIN52, SLFN11, H2BW2, TTC36, LPAR5, ULK1, GMCL2,
FGF6, CSF1R, TTLL8, LGSN, PCDHB8, TRIM42, TFAP2D, WNT3A, CAPS, CXCL1, TSPAN8, SIX6, PNMA6F, CIMIP7, ACP4, FAIM2, C3orf80, STRN, LOC124903317, DBNDD2, SKOR1, ATG2A, ALKAL1, PLA2G1B, KRT72,
OAS1, MYEOV, PDK3, TGM1, NUTM2B, ATP1B1, PKDREJ, PLD2, ALDH3A1, TMEM179, TGM5, PPP2R2C, CCDC42, KCNJ9, SLC35G6, MYH4, SUN1, RAX, PTGIR, CCL5, TBC1D28, FBXO36, CYSLTR1, OSTN, CEP290,
PCDHB10, CD22, ETV2, FAM180A, SLC46A3, CAPRIN2, EIF2S3B, FGFBP1, ZNF280A, MYBPC3, EZHIP, PGC, ABCB11, ATPSCKMT, TAS1R1, CD5, ZC3H12D, DDTL, CELA3A, COL17A1, VTCN1, OLFM4, GNLY, TCERG1L, ZNF648,
HRCT1, IL22RA1, AQP1, CEMP1, SFTPD, TPR, TYROBP, MPO, RAB41, KAZALD1, ANKRD18B, MMP10, MS4A3, SAA2, EVPL, FXYD4, PASK, VPS35L, PERM1, NOTCH2NLB, CNFN, TPRG1, BTBD19, BSX, GOLGA6A,
SLC16A7, IGFBP1, GSTA3, TAF9B, GABPB1, KLHL41, UROC1, ESPNL, BLM, FBXL3, LOC124906892, EDDM3A, CA6, LEP, ALG1L2, MEIOB, TDRD9, DEFB105A, RGPD3, IL1B, HMGCS2, STOML3, CRX, LY6G5C, FYB1,
MTRF1, COLEC10, ATF7, SLX1B, TBC1D3I, NPIPB5, ROM1, ALLC, DEFB106B, CLDN9, HYAL4, LIMS4, ASCL3, DCAF12L2, DEFB134, ANKS3, COXFA4L2, C18orf63, RFPL2, GJA3, RHOT2, VAX2, CYP4F12, SLC9A8, TEKT5,
IFITM5, GATA2, MORC1, H4C14, CD14, CCDC154, SLC16A4, CLN6, CRTAM, CLEC18B, GSTA2, MAP3K4, HBA1, SAMD11, TMEM132E, LDHAL6B, TBX3
